Organism: Mus musculus (genes given as human orthologs)
Source: Harmonizome dataset GEO Signatures of Differentially Expressed Genes for Gene Perturbations
Set type: gene perturbation
Association: gene-gene associations by differential expression of gene A following perturbation of gene B
Measurement: gene expression by microarray

Increased expression (247):
PACRGL, TASOR, ANGPTL3, AKT1S1, IQCK, TRMT5, VDR, TES, TMED10, PDE9A, DCTN5, CD69, CDX4, UCHL1, FOS, CHAF1B, NR2F1, KCNJ8, XDH, PPP1R1B, DIDO1, ZNF25, CCDC71L, SIVA1, CD86,
FBXL3, LRGUK, MYO19, GYS2, SP1, GCSAM, PTH1R, GON4L, GP9, RFXANK, JMJD8, C1QTNF3, RNASE4, PMS2, STK11, TMEM121B, MTIF3, DNAH7, MKRN3, FHOD3, VNN1, PALS2, EVA1A, RHOV, SMC4,
COMMD8, APBB3, CD244, UTS2, ITLN1, DEDD2, NASP, MAGED1, BCL11A, PLS1, CASS4, C1R, NME2, TRAPPC2, CMTM6, PAH, UBP1, FAH, MRPS26, MAGI2, WNT8A, MDGA1, LIN28B, DUSP5, GIMAP8,
RAB20, ARF1, CDC42EP2, MATR3, LSM3, PRRC2C, SMAD2, MEIG1, TSG101, ENTPD1, ATP5IF1, MCF2, LMO7, N4BP3, KLC1, SPP1, TAF4, LINS1, XKR6, MRPL24, UBE2K, FUT7, RASL11A, CARTPT, KLK8,
EXOC3L1, FNDC9, NGRN, SLC15A5, SSR1, ARL13A, NDUFA2, RACK1, VCL, MEF2B, ANKH, TXLNB, VTI1A, ATP1B4, ASRGL1, NFKB1, ZNF827, BOLA3, RAI2, IL21R, TPD52L1, GTF2E2, TM4SF5, STOX1, IL1R1,
SPARC, PPARGC1A, STARD13, RENBP, EPHA8, RBM11, NUFIP2, IER3, TIE1, ADAMTS19, DGKI, WDR86, MAP2K1, DNTT, CDH23, IL1R2, TPBG, MAP3K8, PLS3, SLC48A1, TMEM128, POP7, USP34, NXPH1, CHORDC1,
CHML, SPIC, IL33, SLC25A29, CCL3L3, IPO8, AHRR, DNER, FGF13, MTX1, FCRL1, TRAT1, GPRC5A, MYZAP, TATDN3, CHSY3, LRRC71, KCNH3, SCRN1, DZIP1, NAPSA, SCML4, SERPINA7, MRPS11, CHST6,
CA4, PPP1R3B, FXYD5, ZZZ3, TTC12, SETD3, LY9, NPC1L1, ENKUR, CCR7, SMARCA1, NCALD, PROCR, MYD88, GRAP, CAPSL, TMPRSS4, MERTK, RPL36AL, RASA4, TTLL7, RASSF2, NAP1L2, CD96, PLA2G5,
SCRT1, BRD2, TLE2, KRT86, MAEA, GPATCH8, TNNT1, PSD2, GPRC5B, REEP5, PSMD8, SLC25A10, TFPI2, SIN3A, PRCP, DRC2, CISD2, POC5, AURKA, RIN2, GPR171, ASB4, UBE2I, MRPS14, SDHB,
ACVR2A, YIPF4, SLC17A1, ZBED3, DISP2, FAF2, CBLL1, PAQR7, FLT3, CERT1, ACP6, ABCA4, JUNB, SH2D5, AMY2A, KLHL4, TEX15, TSHZ3, GGT1, LAMC3, CDK9, ZBTB17

Decreased expression (217):
ABCG4, ABLIM3, ACSL6, ACTL6A, ACTL7B, ADAMTS20, ADD2, ADGRA3, ADGRB3, ADIPOR1, AGTR1, AKAP5, ALAS2, AMFR, AMIGO1, AMPD3, ANAPC11, AQP1, ARHGEF26, ARPC4, ARPC5L, ASB17, ASB9, ASGR2, ATP2A3,
ATP6V0D1, ATP6V1A, BCL2L15, BLVRB, CACHD1, CAMK2N2, CAPN13, CAPN2, CBX1, CCDC13, CCDC6, CCL22, CCNB1IP1, CCNE1, CD40LG, CDH6, CDK16, CDR2, CENPV, CEP120, CEP20, CEP57, CERS4, CHD1, CHIT1,
CHRNA9, CIBAR1, CLDN11, CNPY2, COIL, COL27A1, CPT1C, CRBN, CRELD2, CTNNB1, CYP2U1, DHX36, DIS3L, DMRTB1, DNAAF6, DNPEP, DOC2A, DOCK5, DRC12, DYNC2I1, DYSF, ECE2, EDEM3, EEF1G, EFHD1,
EPDR1, EPHX4, ERMAP, ESYT1, FAM169A, FAM174A, FBXL16, FRAT1, FUOM, GADD45G, GK2, GLB1L3, GLG1, GLS2, GLT6D1, GNG4, HDAC8, HEBP1, HELB, HIPK3, HPGDS, HPN, HTR3B, ILDR1, INTS12,
IQSEC1, ISM1, IVD, JMJD4, KCNA5, KHDC4, KLF1, KREMEN1, KRT24, KRT36, KRT39, KRT84, LARP4B, LKAAEAR1, LMO1, LRP2BP, LRRC41, LTBP2, LYPD6, LYPLA2, MACC1, MAML1, MAP6, MATCAP2, MBOAT2,
MED20, MEGF6, MOGAT1, MRPS31, MYOF, NARS2, NENF, NOG, NPPC, NSDHL, NTF4, NUDT2, OSCP1, OSTM1, PAICS, PAQR9, PFKFB1, PHIP, PLCH2, PLVAP, POF1B, POU2F2, PPP1R2, PRPF6, PTGR2,
PTPN13, PTPN9, RABL3, RALBP1, RBBP5, RERG, RGS13, RHAG, RNF128, RNF152, RNF215, RPS16, RYK, SAP30, SCNN1A, SEC24A, SELENOT, SERTAD3, SH3GL2, SHOX2, SIPA1L2, SKIC8, SLC16A1, SLC22A23, SLC25A31,
SLC26A1, SLC27A2, SLC38A5, SLCO1C1, SLCO2A1, SLCO6A1, SLITRK6, SPHK1, SPTA1, STRN, SUSD2, TAC3, TAFA5, TANGO2, TARS3, TCF23, TEKT4, TFAP4, TLCD4, TM9SF1, TMEM171, TMEM184C, TMEM190, TMEM232, TMEM63C,
TMPRSS11F, TRIB1, TRIM39, TSPAN33, TUBB3, USP29, VWA3A, VWCE, WDR89, XKRX, ZBBX, ZEB1, ZG16, ZNF205, ZNF280C, ZNF428, ZPBP

Set: ZFX_KO_GDS2718_151_mouse_hematopoietic stem cells
Study: GDS2718
Link: http://www.ncbi.nlm.nih.gov/geo/query/acc.cgi?acc=GDS2718
